CRCGN015_MCF10A.WT.HP_24H:I12
Homo sapiens, Harmonizome dataset Carcinogenome Chemical Perturbation Carcinogenicity Signatures

aroclor 1260 10.65 um perturbation at 24 h in MCF10A.WT.HP (Carcinogenome)

Set type: small molecule perturbation
Association: gene-small molecule perturbation associations by differential expression of gene following small molecule perturbation
Measurement: gene expression by L1000 assay

Increased expression (43):
- CHMP6 (charged multivesicular body protein 6)
- SNAP25 (synaptosome associated protein 25)
- ABHD6 (abhydrolase domain containing 6, acylglycerol lipase)
- SPAG4 (sperm associated antigen 4)
- RRS1 (regulator of ribosome synthesis 1)
- AGR2 (anterior gradient 2, protein disulphide isomerase family member)
- RELB (RELB proto-oncogene, NF-kB subunit)
- MAMLD1 (mastermind like domain containing 1)
- KCNJ10 (potassium inwardly rectifying channel subfamily J member 10)
- CARMIL1 (capping protein regulator and myosin 1 linker 1)
- HOXD10 (homeobox D10)
- E2F2 (E2F transcription factor 2)
- COMP (cartilage oligomeric matrix protein)
- CIAO3 (cytosolic iron-sulfur assembly component 3)
- SRC (SRC proto-oncogene, non-receptor tyrosine kinase)
- CETP (cholesteryl ester transfer protein)
- TXNL4B (thioredoxin like 4B)
- ATP1A3 (ATPase Na+/K+ transporting subunit alpha 3)
- POU4F2 (POU class 4 homeobox 2)
- MCRS1 (microspherule protein 1)
- CNRIP1 (cannabinoid receptor interacting protein 1)
- AMHR2 (anti-Mullerian hormone receptor type 2)
- MEF2C (myocyte enhancer factor 2C)
- ACTN2 (actinin alpha 2)
- ITPKC (inositol-trisphosphate 3-kinase C)
- ST8SIA4 (ST8 alpha-N-acetyl-neuraminide alpha-2,8-sialyltransferase 4)
- COQ8A (coenzyme Q8A)
- KCNA2 (potassium voltage-gated channel subfamily A member 2)
- COX6A2 (cytochrome c oxidase subunit 6A2)
- NEFL (neurofilament light chain)
- SV2B (synaptic vesicle glycoprotein 2B)
- ACAA1 (acetyl-CoA acyltransferase 1)
- CDH18 (cadherin 18)
- NUDT18 (nudix hydrolase 18)
- SNAP91 (synaptosome associated protein 91)
- FAM20B (FAM20B glycosaminoglycan xylosylkinase)
- YIF1B (Yip1 interacting factor homolog B, membrane trafficking protein)
- HOXD11 (homeobox D11)
- CASP10 (caspase 10)
- HAVCR1 (hepatitis A virus cellular receptor 1)
- SSUH2 (ssu-2 homolog)
- FAM171A1 (family with sequence similarity 171 member A1)
- PRDM8 (PR/SET domain 8)

Decreased expression (22):
- CCDC86 (coiled-coil domain containing 86)
- SCYL3 (SCY1 like pseudokinase 3)
- PRPF4 (pre-mRNA splicing tri-snRNP complex factor PRPF4)
- TRAPPC3 (trafficking protein particle complex subunit 3)
- RNF167 (ring finger protein 167)
- TUBB6 (tubulin beta 6 class V)
- CNDP2 (carnosine dipeptidase 2)
- COG2 (component of oligomeric golgi complex 2)
- DYNLT3 (dynein light chain Tctex-type 3)
- DNAJA3 (DnaJ heat shock protein family (Hsp40) member A3)
- GADD45B (growth arrest and DNA damage inducible beta)
- DCK (deoxycytidine kinase)
- LOC122539214 (Zinc finger protein LOC122539214)
- ZNF761 (zinc finger protein 761)
- BID (BH3 interacting domain death agonist)
- BSPRY (B-box and SPRY domain containing)
- IRF8 (interferon regulatory factor 8)
- TIMP1 (TIMP metallopeptidase inhibitor 1)
- HAT1 (histone acetyltransferase 1)
- SYT17 (synaptotagmin 17)
- TAGLN2 (transgelin 2)
- SGK1 (serum/glucocorticoid regulated kinase 1)
